CPC006 A673 6H-pf 750-80.0
Homo sapiens, Enrichr library LINCS L1000 Chem Pert

Set type: genes differentially expressed after treatment with a drug or compound
Resource: https://clue.io/

Up-regulated or higher (93):
AAK1, ABL1, ACAP1, ACLY, ADH5, ADRA1A, AGPAT5, AK2, ALDOB, ANKRA2, API5, APMAP, APOA1, APOF, ARHGAP28, ARHGEF17, ARPP19, ASRGL1, ATG12, ATN1, BATF, BBS7, BMP8A, BTN2A1, C1QA,
C1QB, C5, CALY, CASP10, CBFA2T2, CCL25, CCPG1, CDC14B, CDH9, CDKN1A, CENPQ, CLCN6, CUL4B, DICER1, DNTTIP2, DTNA, DUSP5, EDA, EDA2R, ENPP1, ERC2, ERVMER34-1, FGA, GINS2, GJB3,
GNL3L, HAVCR1, HAX1, HLA-DRA, HSP90B1, HSPH1, IDUA, IGFBP1, IGHM, IL16, LOC100508797, MAP2K3, MELK, MMP1, MNAT1, NALF2, NAXD, NMT1, NOLC1, NOTCH1, PLS3, PLXNA1, PLXNB1, PYGL, RETREG2,
RFPL2, RFX1, RIMS2, RNASEH2A, SIKE1, SLC22A1, SLC27A3, SLC30A10, SLC38A6, SLC3A2, SMIM7, SRPK3, SSTR3, STX1A, TCF7, TMEM230, VAPB, ZNF586

Down-regulated or lower (29):
- APOOL (apolipoprotein O like)
- PARM1 (prostate androgen-regulated mucin-like protein 1)
- ZNF468 (zinc finger protein 468)
- BMP1 (bone morphogenetic protein 1)
- LHX1 (LIM homeobox 1)
- CAD (carbamoyl-phosphate synthetase 2, aspartate transcarbamylase, and dihydroorotase)
- DPP3 (dipeptidyl peptidase 3)
- ZNF83 (zinc finger protein 83)
- KIF18B (kinesin family member 18B)
- CTSD (cathepsin D)
- RNH1 (ribonuclease/angiogenin inhibitor 1)
- AICDA (activation induced cytidine deaminase)
- EIF3A (eukaryotic translation initiation factor 3 subunit A)
- DAG1 (dystroglycan 1)
- CORO1A (coronin 1A)
- FOXN2 (forkhead box N2)
- MYLK (myosin light chain kinase)
- DEFB1 (defensin beta 1)
- RRP1B (ribosomal RNA processing 1B)
- LSM14A (LSM14A mRNA processing body assembly factor)
- H2AC16 (H2A clustered histone 16)
- TCF12 (transcription factor 12)
- ABCC6 (ATP binding cassette subfamily C member 6)
- ZNF821 (zinc finger protein 821)
- DBH (dopamine beta-hydroxylase)
- SFI1 (SFI1 centrin binding protein)
- NPRL3 (NPR3 like, GATOR1 complex subunit)
- CDC25B (cell division cycle 25B)
- BMP7 (bone morphogenetic protein 7)
